# Esrrb Mutation - (ERR-beta; NR3B2) mouse GSE8434 sample 1047

Organism: Mus musculus
Source: Enrichr library Gene Perturbations from GEO
Set type: genes differentially expressed after knockdown, knockout, mutation or overexpression of the named gene
Resource: http://www.ncbi.nlm.nih.gov/geo/

Up-regulated or higher (233):
2310076G05Rik 2810040C05Rik 3110047M12Rik 4833414E09Rik 4930588G05Rik 5730403I07Rik 5730471H19Rik 5830408B19Rik 6030451C04Rik 9130024F11Rik 9530059O14Rik 9630041G16Rik A230058F20Rik AA408650 Abca8a Abi3bp Adamts20 Adgrb3 Agtr2 AI480624 AK129341 AL023051 Anxa1 Anxa5 Aplp1
Apoa4 Arhgap33 Arsj Asic3 AU018552 Avil B4galnt4 B830032F12 Cadm1 Cadps Camk2d Ccl11 Ccl12 Cenpe Chgb Chodl Chst9 Cldn22 Cldn23 Clec4n Cltrn Cntn1 Cntn6 Col1a1 Col5a1
Col6a3 Col8a2 Cpne4 Csf2rb2 Ctnnd2 Cyth4 D5Ertd255e D5Ertd505e Dhdh Dkk2 Dlx5 Dmp1 Dner Dpp10 Dpt Dse Ecel1 Efnb3 Egfl6 Egr1 Egr2 Elavl2 Elavl4 Eno2 Entpd3
Ephb1 Ercc6 F13a1 F630007L15Rik Fabp4 Fam20a Fap Fbxo32 Fgf12 Fkbp1b Foxd1 Foxg1 Fras1 Frmd3 Fut9 Gap43 Gask1b Gatm Gcg Rgs16 Gdf10 Gm15663 Gm15666 Gm19710 Gm19966
GM20034 Gm3373 GM3601 Gm8267 Gnaz Gpc3 Grip1 H2bc27 Hey2 Hhatl Hs3st4 Ibsp Icam1 Id4 Igsf1 Iigp1 Il1rapl2 Isl1 Itgb8 Kcna1 Kcnk2 Kctd16 Kctd8 Khdrbs3 Kif20a
LOC100503611 LOC100505027 LOC552911 Lrfn5 Lrp11 Lrrtm4 Ly6e Ly86 Malat1 Man1a Ebf3 Mapt Matn2 Mex3b Mki67 Mmp13 Mmp9 Mpz Ms4a6d Muc15 Myl1 Nap1l2 Nap1l5 Ndrg4 Nefh
Nefl Nefm Nfe2 Npl Nrn1 Oc90 Omd Osr1 Otog Pcdha2 Pcdhb9 Pcp4 Pdgfc Phex Pirt Pmp2 Pnpla3 Postn Ppfia2 Ppp1r1c Ppwd1 Mbp Prph Prx Ptprz1
Pmp22 Rab39b Rab6b Rbfox1 Rbm46 Reg3b Resp18 Rgs7 Rassf4 Rnu7 Rtn1 Rundc3b S100a6 Sall2 Scg3 Scg5 Scn10a Scn11a Sgcd Sgpp2 Slc17a6 Slc22a21 Slitrk1 Slitrk4 Smarca1
Snap25 Sox2 Spns2 Ssc4d Stmn2 Strip2 Tac1 Tecta Tectb Tent5a Tgtp1 Thbs4 Thsd7a Tll2 Tmem178b Tmprss5 Tmtc2 Tnc Tppp3 Tspan8 Ttc9 Ttr Tubb3 Tulp2 Twist1
Uchl1 Ugt8a Ush1c Vat1l Vgll3 Xist Zfp141 Zfp429

Down-regulated or lower (366):
AI844685 Nt5c3 Septin4 Myot Add3 2900072G11Rik Ptgds Slc38a5 Imp3 Neat1 Dnm1 Igfbp3 Ptges2 Hebp1 Krt79 Them5 Tgoln2 Znrf2 Bsnd Sulf1 Trim8 G0s2 Prelid3b Pla2g7 Retreg1
Chchd10 Bhlhe40 Drap1 Ctxn3 Elovl7 Gjb6 Cmbl Itih5 Tmigd1 Tbx2 Kcnj13 Tspan15 Stk39 Atp1b2 Chp2 2900092N22Rik Tsc22d2 Krt7 Slit3 Ntn5 Ampd3 Atp13a4 Vegfb Nfe2l3 Nudt4
Dclk1 Padi1 Rab37 Slc31a1 Tinagl1 Hmgcs2 Bmp5 Cox8b Ackr3 Hgf Met Shf Cebpb Trp53rkb Ptpmt1 Wnk4 Dusp1 Mbtps1 Lrrc8d Scn4b Chrdl1 Degs2 Chpt1 Mcoln3 C79468 Hba-a2
Cldn11 Myo5c Anxa8 H4c8 Rab20 Ddit4 Igf1 Yrdc Col18a1 Aldh3a1 Eif5a2 Cds1 Dusp10 Shb Dapk3 Actn1 Dnase1 Klf2 Wfdc18 H2bc4 Lmntd1 Hccs Mbd2 Slc34a3 Klf4
Abcc4 Pmel Rras2 Ehd3 Tmem61 Atp6v0a4 Cox7a1 Faf1 Fat2 Tob1 Itgb5 Trpm1 Akt1 Arl15 Ppargc1a Slc41a3 Plet1 Higd1b Nkain4 Apoe Plvap Scand1 Brap Tacr3 Hras
Crhbp Kcnq1ot1 Ano8 Ptprs Lbp Ssbp4 5031439G07Rik Fam171a2 Kcnj10 Ttc39c Vegfa Aldh1a2 Zfp36l2 Gas6 Abtb3 Abca1 Mitf Kcnk1 Gchfr Cacnb2 Igfbp2 Max Got1 Rab24 Acbd6
Septin6 Maob Rasgef1c Cd9 Tyr Traf3ip3 Tuba4a Gm13075 Tm4sf5 Rasip1 Ceacam1 Nabp1 Smim5 Mal Cfap161 Gm5089 Atp13a5 Pcsk6 Artn Atp8b1 Fabp3 Aif1l Pglyrp1 Tlr3 Ppp2r2c
Hbb-b1 Arhgap29 Slc6a4 Lrrc4b Glul Trim47 Adm Trp53i11 Vtn Ube2m Lrrc26 Ifitm1 Dsg2 Selenbp1 Kif26a Hsdl2 Col15a1 Hbb-b2 Pfkp Dbp Gucy1b1 Cd55 Cyp3a13 Pgam2 Hsd17b11
Rlbp1 2900097C17RIK Fhdc1 S100b H2bc22 Slc52a3 Add2 Acot13 Sox18 Mxi1 Mcl1 Tspan5 Eno1 Alas2 Srsf2 Hmx2 Plaat3 Gsta2 C80889 Bmp6 Gfra1 Hsbp1l1 Tspo Slc39a8 Alyref2
Dusp4 Stac F3 Gfra4 Rnf152 Glrx5 D11Ertd80e Dsp Qpct Galnt18 Sytl2 2310030G06Rik Tmem45b Tle5 Hs3st6 Ccdc3 Gpr143 Grm4 LOC100504965 Clcnka Kcne1 1700047M11Rik Ifi27 Hpse Slc2a13
Ppp1r1b Etnppl Alb Calca Bmp7 Mcee Dach2 Cutal Scn5a Fgfrl1 Cpt1b Sostdc1 Entpd2 Ss18l2 Mcam Spint2 Dapl1 Atp2c2 Nipal1 Ahsp Atp1a1 Itih2 Ddx3y Adamtsl4 Pou3f3
Mlana Kcnn4 Rspo3 Myzap Enah Apod Vdr Trim32 Heyl Klf5 Zfp750 Bhmt Phyh Rbpms Trim44 Pkp1 Mtch1 Slc18a2 Ocln Hes1 MARC2 Clic3 Cdkn1c Rnase1 Tmem117
Mt1 Tnfrsf21 Gsn Enpep Jcad Mt3 Scd1 Gsta4 Slc41a1 Lims2 Eppk1 Acot1 Hmx3 Stard10 Ccdc85b Podxl2 Map3k6 Zfpm1 Srgn Cldn5 Prnp Ptger3 Gpx3 Ak3 Cited4
Arsi Gsta1 Cdkl1 Timm29 Wfdc2 Tnfsf13 Fbp1 Fads6 Plekhh1 Hspa4l Rnf222 Comp Slc10a4-ps Slc45a2 Mrgprf Kcnq1 Stambpl1 Spp1 Fam241a Adgrl4 Gm13889 Cd99 Npb Ephx1 Rnase4
Cenpv Frk Ramp2 Pfkfb3 Slc13a4 Perp Aifm3 Dct Gsc Tmcc3 Ceacam2 Gjb2 Slc12a2 Zic5 Clcnkb

Study: GSE8434
